# CRCGN012_HEPG2_24H:B12

Organism: Homo sapiens
Source: Harmonizome dataset Carcinogenome Chemical Perturbation Carcinogenicity Signatures
Set type: small molecule perturbation
Association: gene-small molecule perturbation associations by differential expression of gene following small molecule perturbation
Measurement: gene expression by L1000 assay

coumarin 1.27 um perturbation at 24 h in HEPG2 (Carcinogenome)

Increased expression (55):
ABCC5, SMIM40, TBC1D10C, ADRB2, TAC4, GFOD1, DENND2D, LYN, NUDT9, CIAO3, AMDHD2, E2F2, MCOLN1, DYNLT3, PPARG, STXBP1, CSK, SQOR, FZD7, TIAM1, GSTZ1, ZNF589, ABHD6, KCNK1, MCM3,
MAP7, AXIN1, MAPKAPK5, RRS1, IKBKE, GATA3, CHEK2, SPTLC2, PIGB, PLSCR3, PCDHB11, PUS3, GPATCH8, CCNF, LIN9, DKK2, SRBD1, RIOK2, CYP2C8, LUC7L, CDC16, SLC3A2, TPD52-MRPS28, EPHA3, THOC6,
MYO19, RPAIN, SASH1, BORA, MTCL1

Decreased expression (36):
- IARS2 (isoleucyl-tRNA synthetase 2, mitochondrial)
- ITFG1 (integrin alpha FG-GAP repeat containing 1)
- CCNB2 (cyclin B2)
- CDKN1B (cyclin dependent kinase inhibitor 1B)
- KDM3A (lysine demethylase 3A)
- MRPS2 (mitochondrial ribosomal protein S2)
- NT5DC2 (5'-nucleotidase domain containing 2)
- SLC7A5 (solute carrier family 7 member 5)
- CNDP2 (carnosine dipeptidase 2)
- MAPK13 (mitogen-activated protein kinase 13)
- PEG10 (paternally expressed 10)
- HACD3 (3-hydroxyacyl-CoA dehydratase 3)
- YME1L1 (YME1 like 1 ATPase)
- PCNA (proliferating cell nuclear antigen)
- CHMP4B (charged multivesicular body protein 4B)
- ARID5B (AT-rich interaction domain 5B)
- TLCD3A (TLC domain containing 3A)
- DDIT4 (DNA damage inducible transcript 4)
- LZTS3 (leucine zipper tumor suppressor family member 3)
- CASP7 (caspase 7)
- ACAA1 (acetyl-CoA acyltransferase 1)
- MZT2B (mitotic spindle organizing protein 2B)
- TCTN1 (tectonic family member 1)
- FCHO1 (FCH and mu domain containing endocytic adaptor 1)
- TSPOAP1 (TSPO associated protein 1)
- MRPL33 (mitochondrial ribosomal protein L33)
- AKTIP (AKT interacting protein)
- RPS4Y1 (ribosomal protein S4 Y-linked 1)
- GPX4 (glutathione peroxidase 4)
- FKBP3 (FKBP prolyl isomerase 3)
- NMRK1 (nicotinamide riboside kinase 1)
- BTBD2 (BTB domain containing 2)
- IPCEF1 (interaction protein for cytohesin exchange factors 1)
- PLOD1 (procollagen-lysine,2-oxoglutarate 5-dioxygenase 1)
- GRINA (glutamate ionotropic receptor NMDA type subunit associated protein 1)
- VASP (vasodilator stimulated phosphoprotein)
